CPC004 HCC515 24H-daunorubicin-10.0
Homo sapiens, Enrichr library LINCS L1000 Chem Pert

Set type: genes differentially expressed after treatment with a drug or compound
Resource: https://clue.io/

Up-regulated or higher (145):
ABI2 ADSL AFF1 AGER ALOX5AP ANAPC5 APMAP APOA1 ARHGAP19 ATOSB ATP6V0A1 ATP6V0E1 ATXN2L BBIP1 BRD3OS CAND1 CAPN10 CCKBR CCL17 CCND2 CFLAR CHGA CIB2 CLCN4 COPZ1
COX7C CPA2 CTNNA1 DDAH1 DECR2 DICER1 DLEC1 DTNA DTX2 ESR1 FAM234B FOXM1 FRS2 GNAI3 GPALPP1 GUF1 HAVCR1 HIC2 HSPA13 HSPA1L HSPB6 HSPG2 HUNK HUS1 IBTK
ID4 IDH3A IFNA14 IFNW1 IGF2R IGFALS IL16 IL27RA IL6ST INF2 INPP5B IPO7 IQCC IQGAP1 ITGA2B ITPK1 ITPR1 IVD KBTBD11 KCND3 KCNK7 KCTD7 KDM4A KLHL20 KLK13
KNL1 KPNB1 KTN1 LDB3 LETM1 LMO4 LOXL2 MAP2K2 MAPRE3 MARS1 MEIS3P1 MFNG MIS18A MPP3 MSX1 MT1G MTMR7 NBR1 NCR3 NEU2 NOS2 NOX1 NOX4 NPM1 NPR2
NPTN NR0B1 NR0B2 NR4A3 NRG1 NRXN2 NSUN6 OPRPN OSM P2RY14 P2RY2 PAGR1 PIH1D1 PPAN PPFIBP2 PPIA PPP2R5D PRDM5 PRDM9 PROM1 PRPF18 PRR14 PTPRC RAD50 RBCK1
RENBP RRAGA RREB1 RTN3 SHTN1 SLC27A3 SMC3 SNHG20 SPICE1 SYNRG SYTL2 TAF1A TBC1D1 TM9SF1 WFDC8 WSB1 XK ZBTB24 ZKSCAN4 ZNF365

Down-regulated or lower (231):
A1CF, ABCD2, ABCF1, ABCG1, ABLIM1, ACACA, ACO2, ADAM23, ADAMTS2, ADCK2, ADH5, ADH7, AKAP8, AKR1C1, AMACR, AMPD3, ANKRD36BP2, ANKRD55, ANXA5, AP3S2, ARHGAP25, ARHGAP44, ARID4B, ARID5B, ASB1,
ASGR1, ASGR2, ASIC2, ASMT, ATF6, ATP5MJ, ATP6V1C1, ATP9A, ATXN7L1, AURKA, BABAM2, BAIAP2, BHLHE40, BLNK, BLOC1S1, BNIP3L, BTC, BTG3, C10orf88, C2CD2, C3, CALB2, CALM1, CANX, CAPNS1,
CAPRIN1, CARMIL1, CASKIN2, CASP1, CASP3, CBFB, CCDC33, CCHCR1, CCL5, CCN2, CCT8, CD6, CD86, CDC7, CDHR1, CDKL5, CDR1, CENPC, CEP83, CEP85, CFLAR, CHD3, CHI3L1, CIAO3, CNOT4,
CNTLN, COBLL1, COL5A1, COMT, COPS8, COX15, CPNE1, CPSF1, CRB1, CREB3L1, CREBBP, CRK, CROCC, CSF3, CSNK1G1, CSTF1, CTSF, CYBB, CYLC1, CYP27B1, CYP3A5, CYRIA, DAXX, DCP1A, DDIT4,
DEDD, DENND3, DEPDC5, DHRS2, DHRS9, DIAPH1, DKK3, DMXL2, DNAI2, DOP1A, DSP, DTNB, DTYMK, EED, EGFR, EHBP1, EHMT1, EIF4EBP1, ELK4, EML3, ENGASE, ERAP1, ESR2, ESRRA, ESS2,
EXOC3, FAM163A, FBRS, FBXO11, FBXW4P1, FCHSD2, FDFT1, FGF20, FGFR2, FKBP8, FLOT1, FMO2, FOXA2, FOXP3, FPR3, FUT7, GABRA4, GARNL3, GAST, GATA3, GBX2, GCAT, GFER, GFI1B, GGCX,
GIP, GJB1, GLUD2, GOLGA7, GOSR1, GPLD1, GRIN2C, GUCY1A2, H2BC5, HADHB, HAND2, HBEGF, HCN2, HEBP1, HEG1, HESX1, HFE, HGD, HGSNAT, HLF, HLTF, HOXA10, HROB, HSD17B3, HTR3B,
ICAM1, IPO13, IQGAP1, JADE2, JMJD6, KAT6A, KHDC4, KIF14, LINC01558, LIPA, LSR, METRN, MNAT1, NGRN, NPEPL1, OXA1L, PAX8, PCM1, PHKB, PIK3R4, PPAT, PRKACA, PSMD2, RAB31, RAC2,
RFC2, RFC5, RHOV, RITA1, RPL39L, RPN1, RTN2, RXYLT1, SATB1, SCP2, SH3BP5, SKIC2, SLC35A1, SMNDC1, SOX4, SPAG7, STAT3, STAT5B, STK25, SYPL1, TBP, TCERG1, TIMP2, TMCO1, TMEM109,
TMEM248, TNIP1, TSPAN3, TUBB6, WASF3, ZC2HC1C
